Silenced gene: NELFCD
Species: Homo sapiens
Database: CM4AI KOLF21J CRISPRi Gene Perturbation Atlas, Harmonizome

Up-regulated genes (250):
ABCF1, ABCG4, ACSBG2, ADAM20, ADAMTS7, ADIRF, ALDH1L2, ALG10B, ALX4, AMH, AMOTL1, ANO10, AOC3, ASCL3, ATOX1, ATP2B3, ATP8B3, BBS12, BCAR1, BOLL, BTAF1, BTLA, C16orf86, C17orf113, C18orf63,
C22orf31, C2CD3, CALCA, CALHM2, CARD14, CCDC174, CCDC9B, CCN2, CD164L2, CD177, CD19, CD300LF, CD3G, CELA2B, CFHR3, CIDEA, CIMIP5, CLDN5, CNDP1, COASY, CPHXL, CPTP, CREG2, CRLF2, CRTAM,
CRYBB2, CXCR5, CYP19A1, DCT, DDC, DDX47, DECR1, DEFB134, DEUP1, DGAT2L6, DHFR, DHRS1, DIO2, DNAAF1, DOK2, DOK3, DRD2, DRD5, DUSP10, DUSP28, DYNLRB2, ELK4, EPDR1, EPOP, EXOC7,
F5, FADS6, FAM133A, FANCA, FCRLB, FGF9, FKBP1C, FMO1, FOXD1, GALNTL5, GH2, GJB6, GLIPR1L2, GNAT2, GOLGA6B, GOLGA8R, GPR162, GPR34, GPR85, GPRC5C, GREM1, GRIN1, GRM6, GSDMB, GSTT2B,
GYPE, H4C14, HAS2, HCRTR1, HDGF, HK3, HMGB1, HOXC13, HPR, HRH4, HTR4, HTRA4, HYAL2, IDUA, IL12A, IL4, IRGM, ITGAM, ITGB7, ITIH4, KCNAB3, KCND1, KCNRG, KLF2, LCN1,
LECT2, LMX1B, LRRC8E, LRRD1, LTF, M6PR, MAEA, MAGEB1, MAGEB2, MAMLD1, MANSC4, MC1R, ME3, MGME1, MINAR2, MMP27, MOG, MON1B, MOV10L1, MRPL20, MRPS21, MS4A4A, MS4A6A, MS4A7, MSI2,
MYADML2, MYO1A, MYPN, NAT2, NFIX, NHLRC1, NIPSNAP2, NLRP7, NMUR2, NOS3, NPPC, NPY2R, NUP42, OR10A3, OR14J1, OR52P1, P2RY12, P2RY8, PADI6, PCDHGA2, PCDHGB5, PDCD11, PFN1, PGBDF, PHOSPHO1,
PKD2L1, PLCZ1, PLLP, PRH2, PRR18, PRSS50, PYDC1, RAB11FIP2, RABGEF1, RCN2, RGPD3, RHBDD2, ROM1, RPL27A, RPS6KA5, RTN4, SCARF1, SCGB1A1, SCGN, SCML4, SDK2, SELL, SENP1, SLC22A6, SLC25A48,
SLC4A8, SLC5A7, SLX1A, SOAT2, SOD2, SPDYE10, SPINK1, SPINK14, SPINK9, SPMIP11, SPNS2, SRL, SRSF7, STAP1, TAF7L, TAF9B, TAL2, TCEA3, TCEAL9, TCL1A, TDRD9, TEX29, TEX52, TGM3, THRSP,
TLX2, TM4SF20, TM7SF3, TMEM151A, TMEM74B, TMEM86A, TNFRSF13B, TNFRSF1B, TP53INP2, TRPM1, TRPM8, TRPV2, TSPAN32, TSPYL6, TWNK, UBL5, UGT2A1, VAPA, VN1R1, WFDC13, XRCC6, YIPF7, ZNF365, ZNF385C, ZNF536
